Gene list: K562 AG-14361 10UM 24H
Species: Homo sapiens
Database: Enrichr library Sciplex Drug Perturbation Signatures 2025
Set type: genes differentially expressed after treatment with a drug or compound
Resource: https://jaspar.elixir.no/

Up-regulated or higher (499):
AARS1, ABCC1, ABCC5, ACAD10, ACSM3, ACTG1, ACTR3C, ADAMTS6, ADARB1, ADCY7, ADGRV1, AFF4, AGK, AGPS, AHCYL2, AK3, AKAP11, AKR1A1, ALDH1A2, ALKBH5, ANK3, ANKIB1, ANP32A, ANTXR2, AP2S1,
APOBEC3C, ARCN1, ARF1, ARFIP1, ARHGAP24, ARHGAP6, ARID1A, ARID5B, ARL5A, ASPH, ASPM, ATAD5, ATF6, ATG4B, ATOX1, ATP11B, ATP1B3, ATP5MC3, ATP5MF, ATP6V0D1, BCL2L13, BCLAF1, BCOR, BICD1, BMP2K,
BMPR2, BNIP3L, BPTF, BSG, CALN1, CALR, CALU, CAMTA1, CAPZB, CASP10, CBFA2T2, CCT5, CD320, CD46, CD70, CDC42BPA, CDC45, CDK5RAP2, CENPE, CENPF, CEP152, CEP350, CHD8, CHEK2, CHPT1,
CHST11, CKAP5, CLCN3, CLEC16A, CLNS1A, CLOCK, CLSPN, CMC4, CNNM2, COLGALT1, COPA, COPB2, COX4I1, CPED1, CPQ, CRPPA, CSPP1, CTBP2, CUX1, CYB5B, DARS1, DBF4B, DCAF6, DCUN1D4, DDIT4,
DDX10, DDX6, DEK, DENND1A, DENR, DGKH, DHX37, DIAPH3, DMD, DMGDH, DNAH14, DNAJB6, DNAJC1, EEF2, EHBP1, EHMT1, EHMT2, EIF3B, EIF3H, EIF4E, ELL2, ELP4, EMP2, EMP3, ERAP1,
ERCC1, ERI3, ESYT2, ETF1, ETFA, FAF1, FAM13A, FAM178B, FAM20B, FANCI, FARS2, FER, FKBP14, FKTN, FMR1, FN1, FNDC3A, FRYL, FXYD5, GALK2, GAPVD1, GART, GATA2, GATAD2B, GLB1,
GLG1, GLYAT, GPALPP1, GPHN, GSTK1, HBA2, HBG1, HBG2, HDAC4, HIRA, HM13, HMOX2, HNRNPD, HNRNPF, HSPA5, HSPA8, HSPD1, IFRD1, IGF2BP1, IL1R1, IRF3, IST1, ISYNA1, ITFG1, ITPR1,
IWS1, KANSL1, KATNIP, KCNH5, KDM3B, KDM4C, KIAA1958, KIF18B, KIF2A, KIFC3, KLHDC4, KMT5A, KPNA6, KPNB1, KYAT1, LAMP1, LAMP2, LAPTM4B, LAPTM5, LARP4B, LCLAT1, LEF1, LETMD1, LONP2, LRBA,
LRIF1, LRP5, LRRC69, LSM8, LTBP4, LTN1, LUC7L, MAD1L1, MAN1A2, MAP2K1, MAP3K20, MAPRE2, MARCHF3, MARF1, MBD4, MBNL1, MCM6, MED13, MEIOB, MFGE8, MFSD12, MICALL2, MIDEAS, MIER1, MIMS1,
MIPOL1, MLH1, MORC2, MPG, MRFAP1, MRPL4, MRRF, MTCH2, MTHFD1L, MTHFD2L, MTOR, MTRFR, MUSK, MYH10, MYO18B, MYO3B, N4BP2L2, NACC2, NALF1, NAP1L1, NAP1L4, NBAS, NCAM2, NCAPD2, NCKAP1,
NCLN, NCOA1, NEDD4, NF1, NFATC2IP, NFE2L2, NIPSNAP1, NKTR, NLRP1, NONO, NR3C1, NRXN3, NSD2, NSMCE2, NUBPL, NUCB1, NUCKS1, NUF2, NUP107, NUP153, NUP160, ODF2, ORC3, OXSR1, PABPC1,
PAPOLG, PBK, PCSK6, PDAP1, PDCD11, PDCL2, PDSS1, PDSS2, PEX6, PFDN2, PFKFB4, PFKP, PHF21A, PHIP, PHLPP1, PHTF2, PICALM, PIGS, PKM, PKN1, PKP4, PLCL1, PLEKHA5, PNISR, PNO1,
POGZ, PPCDC, PPIB, PPP1R13L, PPP6R2, PRELID2, PRKAB2, PRKCB, PRR16, PSAT1, PSMA7, PSMD1, PSMD2, PTBP3, PTGER3, PTPN2, PTPRB, PTPRR, PUM2, RAB10, RAB27A, RAB31, RAN, RAP1B, RBFOX2,
RBL1, RBM4, RCOR1, REV3L, RFX7, RHAG, RHOBTB3, RICTOR, RIDA, RLF, RNF10, RNF145, RNF168, RNF214, RNF217, RNF24, RNFT2, RPAP2, RPF2, RPL12, RPL14, RPL26, RPL35A, RPL37A, RPL7L1,
RPLP0, RPLP1, RPLP2, RPS3A, RPS6, RSL1D1, RTL10, RTN3, RTN4, RUNX1, RYBP, SAMD8, SARS2, SCD, SCFD1, SCN9A, SEC23IP, SEC62, SEL1L3, SELENOF, SEMA4B, SERPINB6, SERPINB9, SETD5, SF3A2,
SF3B3, SFMBT2, SH3BGRL, SIAH2, SKIL, SLC20A1, SLC25A21, SLC25A37, SLC39A11, SLC4A2, SLC7A11, SLCO2B1, SMC4, SMYD2, SNTA1, SNW1, SORBS1, SORCS1, SORT1, SOX6, SPIDR, SRBD1, SREBF2, SRP72, SRRM1,
ST13, STAU2, STIL, STRN3, SUMF1, SUSD1, SWI5, SYMPK, SYNGAP1, SYTL2, SZT2, TAF15, TANGO6, TASOR2, TBC1D22A, TBC1D5, TCEA1, TENM1, TEX9, TFB1M, TFPI, TFR2, TFRC, THADA, THOC1,
THOC2, TIMM17A, TLK1, TM9SF2, TM9SF3, TMED9, TMEM116, TMEM120B, TMEM14C, TMEM165, TMEM267, TMEM41A, TMEM44, TMEM63A, TMEM87A, TMF1, TNKS, TNPO2, TONSL, TOP2A, TOX4, TPR, TRIM24, TRIM33, TRIM37,
TRIO, TSEN2, TTC17, TTC28, TTF2, TUBD1, TXNDC11, TXNL1, TYW1B, UBC, UBE2K, UGGT1, UHMK1, UPF2, UQCC1, UQCRC1, UQCRH, USP12, USP6NL, USP9X, UTP14A, VAC14, VARS1, VCP, VIM,
VIRMA, VKORC1L1, VOPP1, VPS13D, WARS1, WDR4, WDR89, XPO1, XPO5, XXYLT1, XYLB, YARS1, YDJC, YY1AP1, ZCCHC7, ZDHHC14, ZFPM2, ZKSCAN1, ZNF124, ZNF429, ZNF791, ZNF850, ZRANB3, ZSCAN5A

Down-regulated or lower (498):
ABHD18, ABHD2, ABI1, ABL1, ABL2, ACACA, ACBD6, ACO2, ACTR2, ACTR3, ACTR3B, ADAMTS3, ADGRB3, ADGRE2, ADIPOR2, ADNP, AGAP1, AGAP3, AGFG1, AGO2, AGO3, AGPAT3, AHCYL1, AHDC1, AHI1,
AIG1, AKR1B10, ANKRD11, ANKRD17, ANO6, AOPEP, AP2M1, AP3B1, ARHGAP11B, ARHGAP17, ARHGAP21, ARID4B, ARIH1, ASH2L, ASL, ATAD2B, ATF7IP2, ATG5, ATG7, ATP11A, ATP2A3, ATP5F1B, AXIN1, BACH2, BAG6,
BAZ1B, BAZ2B, BBX, BCL2L1, BDP1, BIRC6, BLVRB, BRAF, BRCA1, BRD4, BRWD3, BUB1, BZW2, CAPZA1, CAPZA2, CASS4, CBL, CCDC12, CCDC18, CCDC57, CCDC88A, CCM2, CCND3, CD44, CD81,
CDCP1, CDK13, CDR2, CHD1, CHORDC1, CLASP1, CLIP1, CLPTM1, CLTC, CLTCL1, CNOT1, CNPY2, CNTNAP2, COA1, COG5, COMMD1, CREB3L2, CREBBP, CRKL, CRY1, CSE1L, CSTPP1, CTCF, CTDSPL2, CTNNA1,
CTNNB1, CTSD, CWC27, CXXC5, CYRIB, DAD1, DCAF7, DIAPH1, DIP2B, DLG1, DNAJC11, DNAJC7, DTNBP1, DYNC1H1, DYNC2I1, E2F3, EEF2K, EGFL7, EIF4G2, EIF5AL1, ELAPOR2, ELOF1, ELOVL5, ELOVL6, EML2,
EMSY, ENO1, ENOSF1, EPS15, ESRRB, ETV6, FAF2, FAM193A, FBXO28, FBXW7, FCHO2, FCHSD2, FKBP5, FNDC3B, FOXN2, FOXO3, FOXP1, FTL, FXN, GABPB2, GALM, GALNT11, GALNT2, GDNF, GEN1,
GFOD1, GLMN, GMDS, GMPR, GNAS, GNB1, GNPDA1, GOLM2, GPATCH8, GTF2E2, GTF2H1, GTPBP4, GULP1, H2BC11, HADHA, HCFC1, HDAC8, HEATR1, HECTD4, HERC1, HERC2, HERC4, HIPK3, HMGCR, HNRNPA2B1,
HNRNPM, HNRNPR, HOOK3, HPRT1, HSP90B1, HSPA9, ICE2, IDE, IGF2BP2, IMMP2L, INO80, INO80D, INTS6, IP6K1, IPO11, ITCH, ITGB3BP, ITSN2, KAT6B, KCTD3, KDM5A, KHSRP, KLHL22, KMT2A, KMT2C,
KMT2E, KPNA1, KPNA4, KRT18, LARP1, LARP4, LCOR, LDLR, LIN28B, LIN9, LINS1, LMBR1, LNX1, LRP8, LRRC58, MACC1, MACF1, MACO1, MAP2K5, MAP3K4, MAP3K5, MAPK1, MAPK14, MASTL, MBD5,
MBOAT2, MCM4, MCU, MDM4, MDN1, MECP2, MED12, MED13L, MED15, MEIS2, METTL16, METTL5, METTL8, MGA, MINDY2, MKLN1, MLEC, MMAB, MPHOSPH9, MPP2, MSH2, MSI2, MTA3, MTCL2, MTPN,
MYO16, MYO1D, MYSM1, N4BP1, NBEAL1, NCOA2, NCOR1, NDC1, NDFIP1, NDUFAF6, NEDD4L, NEK7, NELFE, NFATC2, NFIB, NFX1, NIBAN1, NIPAL3, NIPBL, NLN, NMT1, NOC2L, NOL4L, NOP58, NOSIP,
NPAT, NPM1, NQO2, NR6A1, NUMB, NUP98, OGA, OSBPL6, OXR1, P4HA1, PAIP2, PARK7, PCM1, PDE3B, PDE4A, PDE8A, PEX14, PHC3, PHF14, PI4KB, PIP5K1B, PITRM1, PLCD1, PLIN4, PMEPA1,
PMS1, POM121C, POU2F1, PPIA, PPM1G, PPP1R9B, PPP2R5A, PPP2R5C, PPP2R5E, PRAME, PRKCA, PRPF3, PRPF40A, PRRC2C, PSMA3, PSMD11, PSMD5, PSME4, PTBP2, PTGES3, PTPN12, PTPRC, PTPRJ, PTPRS, PUS7,
QKI, QPCTL, R3HDM1, R3HDM2, RAB3GAP1, RABEP1, RABEPK, RABGAP1L, RAD21, RAD51B, RALGDS, RANBP10, RAP1GDS1, RBBP6, RBM19, RBM20, REPS1, RERE, RFC2, RFWD3, RFX3, RHEB, RHOA, RNF169, ROCK2,
RPL10A, RPL22, RPL27A, RPL28, RPL5, RPRD2, RPS16, RPS6KC1, RRM1, SAFB, SAR1A, SAR1B, SATB2, SCAP, SCYL2, SEC11A, SEC14L1, SEMA3A, SENP5, SEPTIN11, SERGEF, SETD2, SFXN4, SHLD2, SIK2,
SIPA1L1, SLC1A5, SLC20A2, SLC22A23, SLC25A1, SLC25A13, SLC30A9, SLC35B4, SLC35E2B, SLC38A1, SLC39A6, SLC6A4, SLC9A1, SLF2, SMAD3, SMAP2, SMARCA5, SMARCC1, SMCHD1, SMG5, SMYD3, SNX4, SOS1, SPAG9, SPATS2L,
SPPL3, SQSTM1, SRRM2, SRSF11, SSBP3, STAU1, STIM2, STK40, STX5, STXBP4, TAF1, TAOK1, TBL1X, TBX18, TCAF1, TCF12, TENT2, TET1, TET3, TEX15, TFCP2, TGFBR1, TGOLN2, TIAM2, TIMP1,
TMEM131, TMEM135, TMEM161A, TMEM184B, TMEM245, TNPO3, TNRC6A, TNRC6B, TOMM20, TOP1, TP53BP1, TPST2, TRAK1, TRAPPC9, TRIM38, TRIT1, TRPS1, TSC22D2, TTC3, TUBA1B, TWSG1, TXNIP, TXNRD1, TYW1, UBA6,
UBAP2, UBAP2L, UBE2L3, UBE3C, UBR1, UBR2, UBR3, UBR4, UBXN2A, UBXN7, UFD1, UGCG, USP3, USP32, USP33, USP34, USP42, VAMP2, VCL, VPS13A, VRK1, VTI1A, WASHC4, WDFY2, WDR76,
WTAP, WWOX, XIAP, XPC, XPR1, XRCC6, YES1, YTHDC1, ZBTB20, ZBTB35, ZBTB38, ZEB2, ZFAND3, ZFAND6, ZFPM1, ZNF106, ZNF562, ZNF609, ZNF621, ZNF638, ZNHIT6, ZNRF3, ZYG11A
